TP73
Homo sapiens, Harmonizome dataset CM4AI KOLF21J CRISPRi Gene Perturbation Atlas

tumor protein p73. This gene encodes a member of the p53 family of transcription factors involved in cellular responses to stress and development. It maps to a region on chromosome 1p36 that is frequently deleted in neuroblastoma and other tumors, and thought to contain multiple tumor suppressor genes. The demonstration that this gene is monoallelically expressed (likely from the maternal allele), supports the notion that it is a candidate gene for neuroblastoma. Many transcript variants resulting from alternative splicing and/or use of alternate promoters have been found for this gene, but the biological validity and the full-length nature of some variants have not been determined. [provided by RefSeq, Feb 2011] (NCBI Entrez Gene Database, 7161)

Set type: gene perturbation
Association: gene-gene perturbation associations by differential expression of gene A following perturbation of gene B
Measurement: gene expression by RNA-seq

Increased expression (235):
PRB4, GNLY, BSND, NXPH4, BTC, AKR1C2, FGL2, NDST4, PCDHB7, FOXA2, MILR1, SDR9C7, SLC26A4, PRB2, ACTL10, DNAI2, P2RY6, CFHR4, TMPRSS11D, CD5, SOX1, VCX2, MYO7A, ZNF467, SOX10,
RIMBP2, POSTN, CYP4F12, OR2AJ1, LCN15, FABP12, OC90, S100A2, RFX6, PTGS1, MYO1G, CXCL2, STRA8, CYP4A11, OR2J3, KCNJ4, LRG1, SCNN1G, SLC30A4, TAS2R1, GPR26, GPR22, SLC39A5, HLA-DPA1, IRF8,
FAM90A12, PLAAT4, VSIR, HAO2, GBP7, RAG2, MCHR2, ROPN1B, CXCL13, PLN, RHCG, CCN5, TASL, SPMIP10, SPATA31H1, CIMIP4, LOC124903372, UBE2L5, TMEM225B, H2AC1, CFAP141, CABCOCO1, TBXT, SPATA31C1, HR,
PIRT, PGLYRP2, CELA2A, GJD3, COXFA4L2, APOBEC1, GDF10, BHLHA9, IL5, GOLGA7B, FPGT, PGA5, VCX3A, OR52K2, ASB9, XKR3, OR52E5, HTR3C, PRDM7, MROH5, LGSN, GDF6, OOSP1, PYDC1, SP6,
C22orf42, TYR, DYTN, TP63, SPRN, IP6K3, PRSS55, BATF2, TBC1D28, LYZ, SP100, CFAP126, LGALS12, SFN, SLC25A31, FGF10, RHAG, PCDHGB1, KCNA6, TTC9B, DRD5, LMOD3, VWA3A, IL1A, ANKS4B,
ZNF596, HK3, ANKRD63, UTS2R, CALR3, ZNF750, SIGLEC15, CEBPE, LCT, NXNL1, EPN3, HIC1, SLC17A1, SPACA1, ZPBP, THEM5, KIF12, KIF19, ASCL5, LOXL4, GOLGA8S, GPD1, CD34, OR52N5, BTBD19,
NKX2-8, OR6J1, ART1, ANGPTL7, TAS2R43, MEPE, GPRC6A, LMX1A, TSPAN16, GABRG1, CXorf58, METTL24, SPNS3, SLC51B, GREM1, ADAM12, SLC5A11, TNC, MT1F, ANGPTL1, RPP25L, HSD17B2, CACNA2D4, IZUMO1, KCNMB1,
TRAM1L1, TSNAXIP1, PKIB, MYO5B, WDR13, CD200, MTHFD2L, CNOT6, ARHGEF33, ELN, ODAD4, RAB11FIP2, SPATC1L, NBPF10, CEP76, SF3B6, LENG9, GPA33, LANCL1, CUL4B, SOX5, DCDC1, AMIGO1, ARMC9, IFNGR2,
PDE4C, STRA6, LRRN4, BIN2, PLEKHA3, TRAPPC2L, NPC1, TUBA1C, CC2D2B, GPR176, UGDH, PRAF2, STK24, EFCAB7, MTFR1, CYP20A1, MRPS9, PACSIN2, ACSL1, STRIP1, SHCBP1, HPCAL1, PPP1R18, LEPROTL1, NAAA,
SLC9A7, FGF11, CCP110, ZNF74, RASD2, MICALL2, JMJD7, GNB1L, RANBP9, PNPO

Decreased expression (110):
LMO2 TRIM21 ENPP3 ADAM11 ZMYND12 FER1L6 STAB1 FAM86B2 KCNK9 EDAR TMEM236 DGCR6 RASL10A SLC5A9 GMNC GALR3 SPOCD1 CSMD3 IL23A CRB1 NFE2 SPINK1 ANXA1 FAM209B TLR2
SCIMP MYH7B LDLRAD2 ESPNL HLA-DMB PSPN CCNA1 CRACDL TMEM272 SFTA2 SPMAP2L UPK1A MOG C2orf72 SAMD7 ANKRD30BL FGF22 RP1L1 DUSP4 ABCA2 C1orf94 KIAA1217 ZNF860 DLST STAP2
RCBTB1 SCFD1 MYOM1 NOXRED1 BBOX1 PRRT1 H3C14 CXCL17 APC2 ARC SP140L PFKFB1 ADRA1A AOAH PROC CXXC5 KRIT1 SIRT2 RPS3 SNRNP25 PHAX POLR1D TFCP2L1 OTOG FBXO21
NDUFB7 REPS1 SLC9D1 COL6A1 EXO5 BCLAF1 NPPC CPN1 ZSCAN31 SCLY NOA1 TEX15 RAC2 STARD5 CISH DONSON GLYATL2 MRPS27 EVL GSR NEDD1 ACOT6 SVEP1 PCSK1 SV2A
TFPI2 TOM1L2 KIF26A TTLL11 CLEC16A MROH1 RBM12 DCAF17 CDH12 TTC21A
